L-theanine
Homo sapiens, Enrichr library LINCS L1000 Chem Pert Consensus Sigs

Set type: genes differentially expressed after treatment with a drug or compound
Resource: https://maayanlab.cloud/sigcom-lincs/#/Download

Up-regulated or higher (246):
A2M, ABCC3, ACTA2, ACTC1, ACTG2, ACTN1, ADAM9, ADCY1, ADIPOR1, AHR, ANGPTL4, ANKRD10, ANTXR1, APH1A, ASCC2, ASNS, ASPH, BCAS1, BCAT1, BCL2A1, BHLHE41, BIK, BMP4, C1R, C1S,
C2CD5, CA2, CBR3, CCL17, CD9, CEACAM1, CEBPB, CEMIP, CFB, CFH, CHEK2, CHI3L1, CHP1, CIAO3, CILP, CKAP4, CLIC4, CNIH1, COCH, COL10A1, COL11A1, COLEC12, COMP, CP, CREG1,
CRH, CXCL10, CXCL9, DES, DHRS3, DKK1, DLK1, DMAC2L, DMXL2, DPYSL3, DYRK2, DYRK3, EGR1, EGR2, EGR3, EIF3I, ENAH, ENO2, EPS8, ERAP2, ERGIC2, FABP4, FAM234B, FAP, FBXO11,
FOSB, FPGS, FXYD3, FZD10, GALNT10, GALNT12, GDF15, GEM, GMDS, GNAI1, GNE, GOLIM4, GPNMB, GPRC5A, GPX2, HEY1, HMGCS2, HOMER2, HOXA10, HOXB7, HSD17B2, HSD17B6, HSPA1A, IGF2BP3, IGFBP1,
IGFBP2, IGHMBP2, IL1RAP, IL24, INAVA, INHBA, IPO13, ISLR, IVNS1ABP, JAM3, KANK1, KCNE4, KLF5, KLHDC2, KLHL41, KPNA6, KRT20, KRT7, LAMA3, LAMA4, LGALS4, LOX, LPAR1, LTF, LUM,
MAB21L2, MAGEA3, MAGEA6, MAGEB2, MAN1C1, MAP4K4, MCOLN1, MEST, MET, MRPS35, MYBPC1, MYOF, NFATC3, NPEPL1, NR2C1, NR4A2, NT5E, OXA1L, PBX3, PCSK1, PDCD2, PDLIM3, PFKP, PFN2, PHTF2,
PITX2, PKIA, PLA2G2A, PLAAT3, PLAAT4, PLAUR, PLCB1, PLEKHB1, PLK2, PMP2, PNMA2, PPARG, PPP1R3C, PRG2, PRKCH, PRR4, PRUNE2, PSCA, PSMB4, PSMD4, PTGES, PTPRF, PXN, RBM26, RBM3,
RGCC, RGS10, RGS16, RHOB, RHOBTB3, RIOK3, RNF125, RNF24, RPA2, RRS1, RTN2, RUNX1, S100A10, S100P, SCG2, SDC2, SEMA3C, SERPINA3, SERPIND1, SERPINE2, SERPING1, SET, SH3BGRL3, SHB, SKP2,
SLC14A1, SLC16A6, SLC22A1, SLC2A10, SLC2A5, SLC2A6, SLC35A3, SLC38A4, SMPDL3A, SNX10, SORBS1, SORL1, SOX11, SP140L, SPEN, SPOCK1, SSPN, ST3GAL1, SULF1, SYNM, TAC1, TDO2, TFAP2C, THBS2, TIAM1,
TMEM158, TMEM176B, TMPO, TMPRSS4, TNC, TNFRSF12A, TOR1A, TPD52, TRIM29, TRMT5, TSPAN8, TUBB2B, UBE3B, VCAN, VEGFA, WDR45, WTAP, ZHX2, ZIC1, ZNF281, ZNF395

Down-regulated or lower (247):
A1CF AASDHPPT ABCB1 ABHD4 ACAT1 ACE2 ACLY ADAMTS1 ADGRE5 ADGRL2 ADIRF ANXA3 APOB AQP1 ARAP3 ARHGEF3 ASXL2 ATP10D AUTS2 AXL BDH2 BEX1 C2CD2 C7 CA4
CARD10 CASP1 CCDC85B CCL2 CCR2 CD69 CDC42EP3 CDH17 CDKN2A CEP170B CHGB CLDN5 CLTB COBL COBLL1 COL4A3 COL4A5 COL4A6 COLEC11 COMT CPD CRISP3 CST3 CTSC CUX1
CXCL2 CXCL6 CXCR4 CYB5A DAB2 DDX10 DEFB1 DHRS11 DNAJC6 DPEP1 DPP4 DUSP7 EDN1 ELOVL5 EMP3 EPHB2 ETS2 EXT1 FAM107A FASN FDXR FGB FGFR3 FGG FLRT3
FOLR1 GAS6 GGT1 GIPC2 GLIPR1 GLS GNA11 GNA15 GOLGA8H GPR171 GPRASP1 GRAMD1B GSTP1 GULP1 GZMB HERC5 HPCAL1 HPGD HSPA4L ID4 IFI27 IFI44L IFITM1 IFT74 IL32
IL7R IMPA2 IPCEF1 IQGAP1 IRF8 JCHAIN KCNN2 KDELR3 KHK KIAA0753 KIF5B KRT5 KRT6A KRT81 LAMA5 LAMP5 LAPTM4B LDOC1 LEPROT LIMCH1 LMCD1 LTA4H LZTFL1 LZTS3 MAMLD1
MAPKAPK2 MAST4 MED1 MME MPC2 MSRA MSRB2 MT1E MTF2 MX1 MXD4 MYO5C NDNF NDRG4 NEBL NEDD9 NELL2 NES NOSIP NOTCH1 NPIPB3 NQO2 NR2F2 NSG1 NXN
OPN3 ORC1 PACSIN3 PAFAH1B1 PCK1 PDLIM1 PDZK1IP1 PEG10 PFKL PFKM PIEZO1 PIGB PLAGL1 PLXNB1 PLXNB2 PON2 POR PRKCQ PRKCZ QDPR QPCT RAB38 RAB3B RAP1GAP2 RASIP1
RBM34 RBP1 REG1A REG1B REG3A RGL1 RHOBTB1 RIPOR2 RNASE1 RRAGA RRBP1 RTL8C RXYLT1 S100A7 SCGB2A1 SEL1L3 SERPINA5 SERPINI1 SEZ6L2 SFRP1 SH3BP5 SLC17A3 SLC19A1 SLC1A1 SLC26A2
SLC27A2 SLC2A4RG SLC39A8 SLC47A1 SLC7A7 SLCO2A1 SNAP25 SNRK SNX11 SOCS2 SORD SPAG16 SQOR SRGN SSBP2 SSR1 STX3 STXBP2 TAX1BP3 TCF4 TCTA TFPI2 TGFBR2 TGFBR3 TIMM22
TNFAIP8 TP53I3 TRAP1 TRAPPC3 TSPO TSPYL4 TST TYRO3 UBE2J1 UGCG VAMP8 WASF3 WDR7 WDTC1 WFS1 XYLT1 ZBTB20 ZFP36L1 ZMIZ1 ZNF589 ZW10 ZYX
